Gene set: GSE93309_1_v_3_prmt1_mouse
Species: Mus musculus (genes given as human orthologs)
Database: Harmonizome dataset RummaGEO Gene Perturbation Signatures
Description: total control strain mix background osteosarcoma age post natal day 299 wild type cells vs heavy prmt1 ko strain mix background osteosarcoma age post natal day 299 / cells (RummaGEO, )
Study: GSE93309
Link: https://rummageo.com/term-search?q=GSE93309
Set type: gene perturbation
Association: gene-gene perturbation associations by differential expression of genes across RNA-seq samples from NCBI GEO
Measurement: gene expression by RNA-seq

Increased expression (112):
ABHD4, ABR, ABTB2, ACKR3, ACVRL1, AFG2B, ALDH3A1, ALPI, AQP1, ATF3, BLVRB, C1orf35, C20orf144, CBR3, CD151, CD1D, CD38, CDKN1A, CDS2, CEBPA, CHRNB1, CILP, CLDN4, CNPPD1, CREB3,
CREG1, CRIP2, CTSB, CTSL, DDIT4, DLK1, ECM1, EEF1A2, FGFR1, FN3KRP, FRMD8, GADD45A, GLMP, GNB5, GNPDA1, GPD1L, H1-2, H3C13, HAGHL, HDAC11, HEXA, HMOX1, HPSE, HSD11B1, IGFBP6,
ITGB7, ITM2B, ITM2C, KRT16, LAPTM4B, LASP1, LGALS3, LGALS9, LIPA, MFSD1, MGST1, MGST2, MLST8, MMP11, MMP17, MRGPRE, NECTIN2, NRP1, OGFR, ORM1, OSGIN1, P4HTM, PDPN, PELI3, PI4K2A,
PLA1A, PLEKHB2, PROCR, PRRT4, PRUNE1, PSMB9, PSME1, PSME2, PTGS1, RTF2, SCAMP2, SCLY, SFXN4, SH3BP2, SLC20A1, SLC27A1, SLC38A7, SLC8B1, SLPI, SPRYD3, STIM1, SUMF1, TGIF1, TGM2, TMEM140,
TMEM59, TNFRSF1B, TNFRSF9, TOMM34, TOR4A, TRIM54, TUFT1, TXNIP, UBE2L6, VPS26C, WDR45, ZFYVE27

Decreased expression (133):
- MRPL42 (mitochondrial ribosomal protein L42)
- IRAK1 (interleukin 1 receptor associated kinase 1)
- ZDHHC1 (zDHHC palmitoyltransferase 1)
- TMEM167A (transmembrane protein 167A)
- ORAI3 (ORAI calcium release-activated calcium modulator 3)
- RTTN (rotatin)
- MZT1 (mitotic spindle organizing protein 1)
- HYDIN (HYDIN axonemal central pair apparatus protein)
- TIMM8B (translocase of inner mitochondrial membrane 8 homolog B)
- GNG5 (G protein subunit gamma 5)
- CELA1 (chymotrypsin like elastase 1)
- SELENOW (selenoprotein W)
- TAF13 (TATA-box binding protein associated factor 13)
- IGFBP7 (insulin like growth factor binding protein 7)
- MYCBP (MYC binding protein)
- HLCS (holocarboxylase synthetase)
- SS18L2 (SS18 like 2)
- ARHGEF4 (Rho guanine nucleotide exchange factor 4)
- LRRC4C (leucine rich repeat containing 4C)
- RUFY3 (RUN and FYVE domain containing 3)
- PCNX4 (pecanex 4)
- SDHAF1 (succinate dehydrogenase complex assembly factor 1)
- SENP1 (SUMO specific peptidase 1)
- SDHAF3 (succinate dehydrogenase complex assembly factor 3)
- DPH3 (diphthamide biosynthesis 3)
- NR2F6 (nuclear receptor subfamily 2 group F member 6)
- SNAPIN (SNAP associated protein)
- SOWAHB (sosondowah ankyrin repeat domain family member B)
- EVL (Enah/Vasp-like)
- ULK2 (unc-51 like autophagy activating kinase 2)
- TIMM8A (translocase of inner mitochondrial membrane 8A)
- NUDT8 (nudix hydrolase 8)
- CAMTA1 (calmodulin binding transcription activator 1)
- MPV17L (MPV17 mitochondrial inner membrane protein like)
- FAM149B1 (family with sequence similarity 149 member B1)
- PABPC1 (poly(A) binding protein cytoplasmic 1)
- KMT5A (lysine methyltransferase 5A)
- NDUFC1 (NADH:ubiquinone oxidoreductase subunit C1)
- COX17 (cytochrome c oxidase copper chaperone COX17)
- GALNT11 (polypeptide N-acetylgalactosaminyltransferase 11)
- NICOL1 (NELL2 interacting cell ontogeny regulator 1)
- CCNI (cyclin I)
- ARLN (allregulin)
- PLEKHA8 (pleckstrin homology domain containing A8)
- USP46 (ubiquitin specific peptidase 46)
- RYK (receptor like tyrosine kinase)
- ING1 (inhibitor of growth family member 1)
- TTLL10 (tubulin tyrosine ligase like 10)
- FAM217B (family with sequence similarity 217 member B)
- CHFR (checkpoint with forkhead and ring finger domains)
- TMEM134 (transmembrane protein 134)
- AIDA (axin interactor, dorsalization associated)
- EMC6 (ER membrane protein complex subunit 6)
- KIF4A (kinesin family member 4A)
- NUDT19 (nudix hydrolase 19)
- PLEKHA3 (pleckstrin homology domain containing A3)
- RPS29 (ribosomal protein S29)
- BRK1 (BRICK1 subunit of SCAR/WAVE actin nucleating complex)
- STMP1 (short transmembrane mitochondrial protein 1)
- TMA7 (translation machinery associated 7 homolog)
- ENTR1 (endosome associated trafficking regulator 1)
- HTRA3 (HtrA serine peptidase 3)
- RIPK2 (receptor interacting serine/threonine kinase 2)
- SLC25A39 (solute carrier family 25 member 39)
- ST3GAL3 (ST3 beta-galactoside alpha-2,3-sialyltransferase 3)
- CCDC62 (coiled-coil domain containing 62)
- CHPT1 (choline phosphotransferase 1)
- KCTD12 (potassium channel tetramerization domain containing 12)
- RSRC1 (arginine and serine rich coiled-coil 1)
- PTS (6-pyruvoyltetrahydropterin synthase)
- AVPR1A (arginine vasopressin receptor 1A)
- HOXB2 (homeobox B2)
- MARCHF2 (membrane associated ring-CH-type finger 2)
- BRI3 (brain protein I3)
- GXYLT2 (glucoside xylosyltransferase 2)
- ASDURF (ASNSD1 upstream open reading frame)
- FAM174A (family with sequence similarity 174 member A)
- CACNA1C (calcium voltage-gated channel subunit alpha1 C)
- GPX1 (glutathione peroxidase 1)
- ABHD8 (abhydrolase domain containing 8)
- TNIP3 (TNFAIP3 interacting protein 3)
- SELENOH (selenoprotein H)
- MOSMO (modulator of smoothened)
- LGALSL (galectin like)
- MTLN (mitoregulin)
- ADAM12 (ADAM metallopeptidase domain 12)
- AK9 (adenylate kinase 9)
- TMEM242 (transmembrane protein 242)
- OST4 (oligosaccharyltransferase complex subunit 4, non-catalytic)
- CENPW (centromere protein W)
- PRR5L (proline rich 5 like)
- ERC2 (ELKS/RAB6-interacting/CAST family member 2)
- ECHDC3 (enoyl-CoA hydratase domain containing 3)
- ALCAM (activated leukocyte cell adhesion molecule)
- FBXL14 (F-box and leucine rich repeat protein 14)
- RBMS3 (RNA binding motif single stranded interacting protein 3)
- SERF1B (small EDRK-rich factor 1B)
- KIAA1191 (KIAA1191)
- GEMIN7 (gem nuclear organelle associated protein 7)
- TMSB10 (thymosin beta 10)
- BOLA3 (bolA family member 3)
- HOXD8 (homeobox D8)
- METTL9 (methyltransferase 9, His-X-His N1(pi)-histidine)
- SH3KBP1 (SH3 domain containing kinase binding protein 1)
- ARL5A (ARF like GTPase 5A)
- FTL (ferritin light chain)
- SRD5A1 (steroid 5 alpha-reductase 1)
- TMEM258 (transmembrane protein 258)
- COPS9 (COP9 signalosome subunit 9)
- SVBP (small vasohibin binding protein)
- HAS2 (hyaluronan synthase 2)
- PCBD2 (pterin-4 alpha-carbinolamine dehydratase 2)
- RPL41 (ribosomal protein L41)
- MAP3K10 (mitogen-activated protein kinase kinase kinase 10)
- POLR2M (RNA polymerase II subunit M)
- NFKBIZ (NFKB inhibitor zeta)
- COX14 (cytochrome c oxidase assembly factor COX14)
- ARPC1A (actin related protein 2/3 complex subunit 1A)
- PKIG (cAMP-dependent protein kinase inhibitor gamma)
- TMSB4X (thymosin beta 4 X-linked)
- NFATC3 (nuclear factor of activated T cells 3)
- CDC26 (cell division cycle 26)
- FAM149A (family with sequence similarity 149 member A)
- BCL2L2 (BCL2 like 2)
- WBP1 (WW domain binding protein 1)
- CCNY (cyclin Y)
- GASK1B (golgi associated kinase 1B)
- NXPE4 (neurexophilin and PC-esterase domain family member 4)
- THAP12 (THAP domain containing 12)
- FBXW2 (F-box and WD repeat domain containing 2)
- ZDHHC4 (zDHHC palmitoyltransferase 4)
- ISCA1 (iron-sulfur cluster assembly 1)
- VCF2 (VCP nuclear cofactor family member 2)
